Organism: Homo sapiens
Source: Enrichr library LINCS L1000 Chem Pert
Set type: genes differentially expressed after treatment with a drug or compound
Resource: https://clue.io/

Up-regulated or higher (39):
ADCK2, AHNAK, ALOX5AP, AOAH, ARTN, ASIC2, ATAT1, ATG9A, BCKDK, BCL10, BMP1, CDK10, CDKN2D, CLDN7, CORO1A, CREB3L1, DCTN5, ECEL1, EGFR, F11R, FMO3, FOXG1, GCFC2, GREM2, GZMH,
HEMK1, HNRNPH2, HSPG2, HTATSF1, ITCH, KIF18B, NFATC4, NPAS2, PIGB, PKP3, PTMA, SPAG7, TGFB3, VAV3

Down-regulated or lower (69):
ABHD6, ACTR5, ADAM5, ADAMTS6, ALDH18A1, ANKRD12, BCL2, BCLAF1, CACNB1, CCNH, CD40, CDC16, CHUK, COIL, COL10A1, CR2, CROCCP3, DACH1, DTNA, FLJ11292, GATA2, GUCY1A2, HAVCR1, HERC6, HSPH1,
ID2, IDH3G, IFNA14, MELK, MPP3, NIBAN1, NOLC1, NRIP3, PCCB, PEX11A, PHGDH, PLA2G15, POLR1HASP, PPAN, PPP1R14B, PTPRC, SKP1, SLC35B1, SLC5A6, SPINK2, TBX10, TRAM2, TRIM2, XK, ZMYM2,
ZNF768, ZNF783, ZNF787, ZNF79, ZNF839, ZNF84, ZNF93, ZNHIT1, ZNHIT2, ZNHIT3, ZNHIT6, ZNRF4, ZP2, ZPBP, ZRSR2, ZSCAN12, ZSCAN16, ZYX, ZZEF1

Gene set: CPC003 PC3 24H-sericetin dimethyl ether-10.0
